Retinoic acid_SK-MEL-2
Homo sapiens, Harmonizome dataset Tahoe Therapeutics Tahoe 100M Perturbation Atlas

Retinoic acid perturbation in SK-MEL-2 cell line (Tahoe Therapeutics)

Set type: drug perturbation
Association: gene-drug perturbation associations by differential expression of gene following drug perturbation
Measurement: gene expression by RNA-seq

Increased expression (100):
VIM GBE1 LINGO2 FNDC3B ASPH SIPA1L1 SPAG9 PPFIA1 JMJD1C HSP90AA1 ABTB2 CTNNA1 UBR5 HDAC9 NR3C1 CTTN PFKFB4 IGFBP3 GAPDH MSN AFDN PRELID2 PTK2 FMNL2 RB1CC1
MED13 BIRC6 RUNX1 AKT3 ZFAND3 ABL2 OGA TRIP12 MAP4 RERE PTPN12 NOTCH2 ANKRD11 FRMD5 HSP90AB1 SREBF2 ATXN1 MED13L GOLGB1 KDM3A TXNRD1 PLOD2 AFF4 NPM1 ELL2
NF1 CDK6 FAM13B PABPC1 CLINT1 COG5 ERO1A FNIP1 SMAD3 KMT2C PGK1 BBX KMT2E MDGA2 PJA2 IGFN1 SEC31A TFG LDHA FOXO3 GSK3B TRPC4AP NKTR CRIM1 MAN2A1
BCKDHB LAMP2 CTBP2 NEDD4L ITCH ATP13A3 SETD5 HELZ CD44 CLIP4 TRIM33 MARK3 ASH1L TASOR2 ANKRD1 B2M ESYT2 GLS2 CAMTA1 ACTG1 RTN4 ANKIB1 KPNB1 AKAP13 ELF2

Decreased expression (100):
LSAMP FRMD4A SERPINA3 NRG3 NLGN1 MT2A IMMP2L TNNC1 CHST11 FN1 AKAP12 LEF1 CNIH3 LINC02798 SLC39A11 ROBO2 BCAS3 HMGA1 ZBTB20 HLA-A HPSE2 TYR CTSL LDLRAD3 AEBP2
SERPINE2 TPT1 DIP2C MCTP2 OSBPL5 MEIS2 ICAM1 L3MBTL4 ARL6IP1 RPTOR RPL27A EHBP1 RPL23 DNAH14 PMEL TMSB10 KIAA1549L ARPC1B RNF213 TENM3 EXOC4 ABCA1 NHSL1 RFX3 EIF1
ST6GAL1 LRRC23 SUCLG2 PDE10A C10orf90 DPP6 RBMS3 CPED1 RPL31 HDAC4 RPS2 ROBO1 GALNT18 SLC30A9 IGF2 ADAM19 USP40 CTNNB1 SVIL PRDM7 FCRLA MT1X RPL12 IGF1R ANGPTL4
S100A13 RPL18 ZNF717 ARNT2 DISC1 ATP11A PRG2 MSI2 HIPK2 AFG2A RPL34 KCNN2 CDH13 ZNF121 CDIN1 VEZF1 LOXL2 NPAS2 PHF14 HIBADH FGF13 RASA3 KCNQ5 SCFD2 ENTHD1
